Gene set: LJP005 BT20 24H-radicicol-10
Species: Homo sapiens
Database: Enrichr library LINCS L1000 Chem Pert
Set type: genes differentially expressed after treatment with a drug or compound
Resource: https://clue.io/

Up-regulated or higher (204):
GCLC FADS1 CTH ATF3 SC5D SCGB2A1 COL11A1 IGHMBP2 PUS3 RND1 LCP1 DUSP1 SQLE IRF7 GFPT1 PPFIA1 SUCO TPD52 MAFF NPC1 SEC62 HMOX1 GPM6B MICB IFRD1
PPIF ARF4 JMJD1C SCGB1D2 ZBTB43 DHDDS DHCR7 SLC20A1 DDIT3 NXF1 ODR4 OSER1 SMOX ATP6V0B BRAP DNAJB9 ACSL3 PPP1R15A NOTCH2NLA SORD SOD2 CXCL8 KDM3A SLC30A1 LAMP2
SLC7A11 TSPAN13 SRPRB LDLR TPST2 ATF4 SPINK1 SERPINI1 MAP2K3 YTHDF1 ETNPPL PSAP TTF1 C3orf52 SEC24A ARL8B KLF10 NUP58 ZNF267 RSRC2 SERPINF1 EMP3 SPTLC2 MED17 FKBP11
ATF5 SPP1 HSPA1A ATP2B1 SRPRA ATP6V1G1 ANKRD10 AKR1C2 TUFT1 ADGRG2 WSB1 RAE1 AKR1C1 TUT7 HMGCS1 TSPAN3 PRDX1 MSMO1 BIRC3 DNAJC2 HBEGF CHN1 AIM2 PELI1 ICAM1
GADD45G NEU1 GADD45A TMEM45A KDM2A OFD1 FEM1C FGF13 HSPA6 UBXN4 GSAP ATG12 FAM53C ARAP2 DNAJA1 APOD SLC2A3 ZNF292 SIK3 KRT1 STX1A SNX11 MAFB WIF1 ZNF394
GEM PLAUR SLC2A1 FOSL1 BCL6 SCGB2A2 SCD MYO10 SLC19A2 SKP1 RAB9A UGCG SAR1A SLC1A3 CSRP2 PLIN2 AZGP1 RIOK3 ENPP1 KLHL21 GLA SLC31A1 CEMIP2 UFD1 PDGFA
BAG3 SEC61B TXNL4B LUC7L3 GPRC5A SRP19 BRD2 TMBIM6 TUBB2A PMAIP1 TMEM41B DNTTIP2 EMC3 GABARAPL1 PELO IDI1 KEAP1 RGS2 DDX10 USP14 EIF2AK3 LEF1 SELENOP ANKRD12 HSPA5
NEDD4L CDKN1A GLRX GNLY DUSP14 ATG101 HGD ATP6V0E1 ADIPOR2 JMJD6 ISG20 STK17A NKX3-1 MIR22HG EIF5 MAP1LC3B CD59 SAT1 CALU NR4A3 GADD45B ATP1B1 CD55 FASTKD5 CBR3
IER2 ZC3H15 SFN TNFSF10

Down-regulated or lower (149):
ADAM10, ADGRF5, ADGRG6, AGAP1, AKT3, ALDH3A2, ANP32A, ANP32E, ANXA3, BUB1, C1QBP, CAMK2N1, CCNA2, CCNB1, CCNB2, CCNF, CD69, CDC20, CDC25B, CDH3, CDK4, CDKN3, CENPA, CEP55, CETN3,
CLDN3, CLDN7, CLIC3, COMMD8, COQ9, CPNE1, DAG1, DARS1, DDC, DKK3, DLGAP5, DMD, DUT, EFEMP1, EGFR, EPB41L4B, ERBB2, ESRP1, FLII, GINS1, GNG11, GOT2, HMG20B, HMMR, IARS2,
IGF1R, IGFBP6, IMPDH2, ISYNA1, ITGB1BP1, JADE2, KAZN, KCTD12, KIF20A, KLK6, KRT7, LDHB, LDOC1, LEPR, LGALS3BP, LIMCH1, LMNB1, LPL, LRRC17, LSM5, LSM6, LXN, LY6E, MAD2L1, MAGEA12,
MAGEA3, MAGEA6, MAL, MALL, MTHFD1, MTMR11, MTUS1, MYOF, NDN, NEK2, NES, NETO2, NFIB, NIPSNAP2, NR2F2, NRP1, NT5E, OBSL1, OLFM4, PADI2, PAK4, PAM, PBX1, PCLAF, PDGFRA,
PDZRN3, PEG10, PGM1, PLAT, PLSCR4, PNMA2, PRAME, PRSS2, PSIP1, PTGIS, PXDN, RAB25, RARRES1, RGS4, RGS5, RHOBTB1, RPS6KA2, RUVBL1, SCG2, SERPINE1, SF3B3, SLC4A4, SORL1, SRI, STAT1,
SUCLG2, SVIL, TARBP1, TFDP1, TFPI2, TGFB1I1, TIMM9, TMEM176A, TMPO, TNS3, TOP2A, TOX, TP53, TP53I3, TPM1, TPM2, TRIP13, TSPYL5, TUBG1, TUSC3, TYMS, UNG, VGLL1, ZWINT
